# BRD-A13122391_16-HYDROXYTRIPTOLIDE_NCIH2073_6.0_h_0.08_um

Organism: Homo sapiens
Source: Harmonizome dataset LINCS L1000 CMAP Signatures of Differentially Expressed Genes for Small Molecules
Set type: small molecule perturbation
Association: gene-small molecule associations by differential expression of gene following small molecule perturbation
Measurement: gene expression by L1000 assay

Increased expression (79):
1060P11.3, ADD3, ADIRF, AIDA, ALCAM, APLP2, ASPN, ASS1, C1orf54, CCN2, CD24, CD93, CDH11, CDKN2C, CHI3L1, CHST15, CKB, CKLF, CLDN3, COL11A1, COL8A2, CPE, CRABP2, CTSK, CXADR,
CXCL10, DCAF10, DDR1, DPYSL3, DUSP6, EBP, EDNRA, EIF4G3, ELN, EMP1, FBN1, FHL1, FST, GAS1, GSN, GSTM3, H1-2, IFIT1, IFITM1, IGFBP7, ISG15, KCTD5, LAGE3, LAMB2, LGALS3BP,
MAGED2, MEF2C, MFAP5, MN1, NDUFAF3, NMU, PBX3, PLAT, PLCB3, PNKP, PSENEN, PSPH, PXDN, RAB11FIP1, SCARB2, SERPINF1, SESN1, SET, SFRP4, SLC39A6, SULF1, TIMP3, TKTL1, TMSB15A, TNFSF10,
TSPAN13, UQCRQ, VNN1, ZMAT3

Decreased expression (91):
SOX4 ALDH3A1 HSPH1 DDX10 CRYM FHL2 HNRNPH1 CXCL2 PLK1 CEBPB PTCH1 POU2AF1 TBX3 DNAJB1 IGL DDIT4 CENPA IGKV4-1 S100P JMJD6 CXCL8 UPK1B MLPH TP63 CCNA2
FKBP11 NR2F6 AURKA RAD51C LYPD3 ATF5 DYRK1A SEMA4C IGLL3P ZFP36L1 SFN RGS2 LTF HERPUD1 PCDH9 MMP7 PIK3R1 ADGRG2 CXCL5 IGLV2-23 NUDCD3 CEP15 ALDH1A1 PGGHG DKK1
AKR1B10 PROM1 BTG1 SPOCK1 ENC1 TFPI2 CSRP1 GALNT10 EREG IGHD ASNS IGHM HOXB7 GRWD1 NRG1 HSPA8 HMOX1 CCL19 SRGN DNAJB2 RBM38 TXNDC9 PDE4D IGLV3-19 SNRPE
RHOB BAG3 CYTH1 CCL2 IGLJ3 POLR1D GPNMB ADM EGFR IMP3 GATA3 FOSL1 CCNB1 TGFBI AKR1C1 IGKV1-5
